Organism: Homo sapiens
Source: Enrichr library LINCS L1000 Chem Pert
Set type: genes differentially expressed after treatment with a drug or compound
Resource: https://clue.io/

Up-regulated or higher (61):
ABCC3, ASNS, ATF3, ATF4, BHLHE40, CCL2, CD24, CDKN1A, CEBPD, CHAC1, CSNK1E, CYP1B1, DDIT4, DDX21, DUSP2, DUSP4, EGR3, EMP3, F3, FTH1, G0S2, GADD45A, GADD45B, GPC4, HBEGF,
HMGCS1, IFITM1, INSIG1, ISG15, KLF10, KLF6, LDLR, MAFF, MIR22HG, MT1F, MT1M, MYC, NFKBIA, NR4A1, NR4A2, NR4A3, NRP1, PAN2, PER1, PHLDA1, PHLDA2, PLAAT3, PRDX2, RAD51C, RAMP1,
SIK1, SLC39A14, SPP1, STAP2, TES, TICAM1, TIPARP, TNFAIP3, TPSAB1, UTP14A, VEGFA

Down-regulated or lower (46):
- AQP3 (aquaporin 3 (Gill blood group))
- ASPM (assembly factor for spindle microtubules)
- ATF5 (activating transcription factor 5)
- AZGP1 (alpha-2-glycoprotein 1, zinc-binding)
- CD200 (CD200 molecule)
- CD320 (CD320 molecule)
- CD38 (CD38 molecule)
- CD93 (CD93 molecule)
- CTSB (cathepsin B)
- EPAS1 (endothelial PAS domain protein 1)
- FABP5 (fatty acid binding protein 5)
- GIMAP4 (GTPase, IMAP family member 4)
- GIMAP6 (GTPase, IMAP family member 6)
- GNAI1 (G protein subunit alpha i1)
- GPNMB (glycoprotein nmb)
- GUSBP11 (GUSB pseudogene 11)
- H1-2 (H1.2 linker histone, cluster member)
- HOXB2 (homeobox B2)
- HSPA1A (heat shock protein family A (Hsp70) member 1A)
- IDH2 (isocitrate dehydrogenase (NADP(+)) 2)
- IGF2BP3 (insulin like growth factor 2 mRNA binding protein 3)
- IGL (immunoglobulin lambda locus)
- IGLL1 (immunoglobulin lambda like polypeptide 1)
- IGLL3P (immunoglobulin lambda like polypeptide 3, pseudogene)
- JCHAIN (joining chain of multimeric IgA and IgM)
- LCN2 (lipocalin 2)
- MSRB1 (methionine sulfoxide reductase B1)
- MTSS1 (MTSS I-BAR domain containing 1)
- NRN1 (neuritin 1)
- PAM (peptidylglycine alpha-amidating monooxygenase)
- PCSK1 (proprotein convertase subtilisin/kexin type 1)
- PEG10 (paternally expressed 10)
- POU2AF1 (POU class 2 homeobox associating factor 1)
- PTGIS (prostaglandin I2 synthase)
- PTGS2 (prostaglandin-endoperoxide synthase 2)
- RTN1 (reticulon 1)
- SATB1 (SATB homeobox 1)
- SMYD2 (SET and MYND domain containing 2)
- SNAP25 (synaptosome associated protein 25)
- SORBS2 (sorbin and SH3 domain containing 2)
- TCF4 (transcription factor 4)
- TNFSF10 (TNF superfamily member 10)
- TUBA1A (tubulin alpha 1a)
- UCHL1 (ubiquitin C-terminal hydrolase L1)
- VOPP1 (VOPP1 WW domain binding protein)
- XBP1 (X-box binding protein 1)

Gene set: LJP006 SKBR3 3H-KIN001-043-10
